Organism: Homo sapiens
Source: Harmonizome dataset LINCS L1000 CMAP CRISPR Knockout Consensus Signatures
Set type: gene perturbation
Association: gene-gene associations by differential expression of gene A following perturbation of gene B
Measurement: gene expression by L1000 assay

Increased expression (249):
S100A8, CHI3L1, OLFM4, GPNMB, PCP4, DCLK1, MMP7, TMSB15A, IGFBP2, PRUNE2, DEGS1, CPA3, LPCAT1, ZMIZ1, HGSNAT, ENO2, LUC7L3, IMPA2, GRB10, TIMP1, GAPDH, LAPTM4B, DERA, CRIP1, PLN,
SVIL, PACSIN2, TPP1, COCH, NTS, EIF2AK2, RAB13, PAFAH1B1, PRKACB, SERPING1, AKR7A2, ANGEL2, AGL, LBR, PLCB3, PCSK1, RAPSN, ADGRG1, SPOCK1, RHOB, DPYSL3, PDGFA, TIMELESS, HOPX, SYNE2,
CLU, FRZB, USP7, ERBB2, GNPTAB, VCAM1, KLHDC2, SLC6A8, GATA2, OLFM1, FKBP9, ATP9A, MAP7, MAOB, SLC37A4, FANCL, CD9, REEP1, EML3, PRKAR1A, SELENOP, SORL1, SAP30, PSIP1, DHX40,
AKR1C3, WEE1, CRIP2, RRM2, CCL2, CLGN, IARS2, JAG1, THAP12, CERK, LGR5, JCHAIN, FBXO21, NVL, DUSP22, QPCT, STON1, RNASE2, NKG7, SUN1, CDKN1B, GZMA, DPYSL2, CEACAM5, GNG10,
TMEM106B, GDF15, PLA1A, COL4A5, PRF1, SCARB2, RXRA, MYH11, ZBED5, LCN2, NELL2, DNM1L, CPB1, NAV2, SNX7, SCN3A, LMO3, TRAF5, TGOLN2, CDC25B, MLPH, HMGN4, KIF11, DNMT3B, ASS1,
SLC27A3, AQP1, GRIA2, CTSK, SLC35E2B, ATP6V1B2, MPHOSPH9, HEXB, MYL1, CCDC47, TARDBP, PBXIP1, CBR4, PTP4A3, TIA1, MAP3K5, LANCL1, DKFZP586I1420, LGR4, SEMA4C, BRCA1, SNX10, TSC22D1, TCTA, FGFR3,
KCNS3, STK26, CXCL13, SLC16A6, INSM1, ZNF318, NMU, COL1A2, GANAB, PCMTD2, ZDHHC13, CCNF, TRIB2, FLOT2, ALOX5, ATP6AP2, APPBP2, FAM3C, MGST3, MTA1, RPA3, NSG1, NRIP1, MAP3K4, TRIM37,
DDX11, ZDHHC4, CBX3, ITPR3, RERE, SOX4, CDK13, SRP9, NEK2, MAGED1, FAM8A1, CD99, KANK2, DEPP1, CROCCP2, TOX3, TPSAB1, RALGDS, ADCY2, DDX42, HMGB3, GUSB, VKORC1, DPYD, STAB1,
CLC, OSBPL10, KCNMB1, KCNE4, AKR1B1, CLCA2, B4GALT5, LPGAT1, STX3, PKIG, TXNIP, USP48, CYP2A6, ST6GAL1, TMX4, ASCL1, JUND, NLGN4X, PHF20, APMAP, BTN3A2, CDC7, RRM1, RADX, SMARCA4,
AVL9, VDAC3, CST7, MAGEB2, AKAP8, CCNB2, TSPAN7, GGCT, SIDT2, OXCT1, C1orf216, NDRG3, PAK1, NDC80, EPS15, NUSAP1, MIOS, COL4A6, CENPF, CXCL3, GOLGA8A, MGST2, HLA-G, PLXNC1

Decreased expression (249):
CA2, MGLL, SERPINB2, AREG, SLC4A4, MX1, IFIT1, THBS1, DDX21, RGCC, IFRD2, HSPA1A, PMAIP1, IFI27, GADD45B, G0S2, PEG3, SPATS2L, ATF3, DKK1, AK4, ANXA3, ISG15, NT5E, RBMS1,
GPR183, GRAMD2B, PDZD2, LTF, DYNLL1, ZMAT3, LCP1, THBS4, S100A2, FOXD1, SFRP1, CLTB, ID3, FILIP1L, TM4SF1, FOSL2, GSTM3, BIRC3, STC2, CPM, EBNA1BP2, TFRC, RAB11FIP1, F3, CD74,
CLIC5, IFI44, GPRC5A, FBN1, SERPINA5, CADM1, JMJD6, PLK2, CRYAB, HOMER1, PRSS23, IFIT3, IFI44L, IL6ST, HERC5, STK17A, DNAJB1, KLF6, IER5, GPC3, YIPF5, BTF3P11, EMP1, DEFB1, UGT2B28,
BCAR3, PCDH9, MT1E, NOP16, FAM107A, FGF1, HERC6, PTGER4, DOCK9, HSD11B2, TRIM22, AZGP1, MFAP5, PLIN3, HLA-DRA, TNIP1, SNAPC1, PITX3, OASL, BAG3, CSRP2, MYC, CREM, IRF8, ABHD4,
HSPD1, ZNF281, NOLC1, ABAT, BLNK, POLR2D, ZNF91, TIPARP, FBXL12, POSTN, SLC31A2, TNFSF10, FADS3, H1-2, CCN2, RBKS, PRNP, RIPK2, H2BC12, ASAP1, YRDC, COL5A1, MYO1B, RPL14, PPIF,
DUSP14, RIOX2, DUSP1, OAS2, RPL26L1, IGF2BP2, CILP, TFPI2, ELL2, EIF5B, RGS1, C1QTNF3, PAPSS2, ME2, BTG3, SEC62, ADAM12, NSA2, DACT1, FAS, PER1, HLA-DPA1, CDK7, GADD45A, KLF4,
STARD13, FHL2, HDGFL3, HIGD1A, PABPC4, MIR22HG, VEGFC, JAM2, TWIST1, FDX1, RAB4A, RELB, CCT2, NDUFAF3, GAS6, HSPA2, LRRN3, MS4A6A, ACAT2, NMD3, PXDN, HLA-DRB1, HSPA4L, SDC2, MBD2,
TAF9, SERPINA3, TNNC1, MICB, MYBPC1, GLIPR1, SLC2A10, MRPL18, GRPEL1, TSPYL5, CFAP20, AK2, GJA1, PPP1R15A, NPM1, SSR3, EDN1, CIDEC, SERPINB8, TTC1, CCDC68, FST, TRIP6, RSAD2, NR4A2,
TCP1, CCNA2, PDE4DIP, CTNNAL1, EEF1D, OAT, CIAO2B, SRPRB, ADIPOQ, GLT8D2, OAS1, RGS10, BOP1, IDI1, RRP12, H2AC6, GATA3, FJX1, FZD6, MAFF, ADAMTS5, EIF3H, DNAJC6, SNAI2, AZIN1,
CNTN1, ZBTB35, NFKB1, REEP5, NIP7, SERPINB7, IGF1R, MLF1, MDFIC, PRKAR2B, STOM, NPHS2, OGFRL1, LRRFIP1, NR4A1, DNAJB4, FGB, OAS3, PEG10, PLK3, PNO1, TSC22D2, MRPL13, ALB

Gene set: WWTR1
WW domain containing transcription regulator 1.  (NCBI Entrez Gene Database, 25937)
Link: https://ncbi.nlm.nih.gov/gene/25937
